Sulfatinib_NCI-H460
Homo sapiens, Harmonizome dataset Tahoe Therapeutics Tahoe 100M Perturbation Atlas

Sulfatinib perturbation in NCI-H460 cell line (Tahoe Therapeutics)

Set type: drug perturbation
Association: gene-drug perturbation associations by differential expression of gene following drug perturbation
Measurement: gene expression by RNA-seq

Increased expression (100):
- ASPH (aspartate beta-hydroxylase)
- CDH11 (cadherin 11)
- PDE4D (phosphodiesterase 4D)
- EFNA5 (ephrin A5)
- FNDC3B (fibronectin type III domain containing 3B)
- GBE1 (1,4-alpha-glucan branching enzyme 1)
- TRIO (trio Rho guanine nucleotide exchange factor)
- EPB41L3 (erythrocyte membrane protein band 4.1 like 3)
- NAMPT (nicotinamide phosphoribosyltransferase)
- DST (dystonin)
- NRCAM (neuronal cell adhesion molecule)
- PCBP3 (poly(rC) binding protein 3)
- NEK7 (NIMA related kinase 7)
- PSD3 (pleckstrin and Sec7 domain containing 3)
- KYNU (kynureninase)
- CTSC (cathepsin C)
- DOCK4 (dedicator of cytokinesis 4)
- DCBLD2 (discoidin, CUB and LCCL domain containing 2)
- CXCL8 (C-X-C motif chemokine ligand 8)
- COL5A2 (collagen type V alpha 2 chain)
- GDA (guanine deaminase)
- RASSF8 (Ras association domain family member 8)
- PDLIM5 (PDZ and LIM domain 5)
- AGFG1 (ArfGAP with FG repeats 1)
- P3H2 (prolyl 3-hydroxylase 2)
- SLC39A8 (solute carrier family 39 member 8)
- SAMD4A (sterile alpha motif domain containing 4A)
- COL4A6 (collagen type IV alpha 6 chain)
- CRIM1 (cysteine rich transmembrane BMP regulator 1)
- NALF1 (NALCN channel auxiliary factor 1)
- LIMCH1 (LIM and calponin homology domains 1)
- ESYT2 (extended synaptotagmin 2)
- MSN (moesin)
- PDE10A (phosphodiesterase 10A)
- KDM6A (lysine demethylase 6A)
- NBAS (NBAS subunit of NRZ tethering complex)
- CDH13 (cadherin 13)
- HNRNPU (heterogeneous nuclear ribonucleoprotein U)
- PUM2 (pumilio RNA binding family member 2)
- GPRIN3 (GPRIN family member 3)
- CHD1 (chromodomain helicase DNA binding protein 1)
- DHX9 (DExH-box helicase 9)
- SLC2A13 (solute carrier family 2 member 13)
- RTN4 (reticulon 4)
- TFPI (tissue factor pathway inhibitor)
- EEF1A1 (eukaryotic translation elongation factor 1 alpha 1)
- USP9X (ubiquitin specific peptidase 9 X-linked)
- RBM39 (RNA binding motif protein 39)
- ATP2B1 (ATPase plasma membrane Ca2+ transporting 1)
- CD109 (CD109 molecule)
- NCKAP1 (NCK associated protein 1)
- BTAF1 (B-TFIID TATA-box binding protein associated factor 1)
- ZNF292 (zinc finger protein 292)
- TNIP1 (TNFAIP3 interacting protein 1)
- MGAT5 (alpha-1,6-mannosylglycoprotein 6-beta-N-acetylglucosaminyltransferase)
- SPTBN1 (spectrin beta, non-erythrocytic 1)
- ERRFI1 (ERBB receptor feedback inhibitor 1)
- AKT3 (AKT serine/threonine kinase 3)
- WDR43 (WD repeat domain 43)
- ECPAS (Ecm29 proteasome adaptor and scaffold)
- BIRC2 (baculoviral IAP repeat containing 2)
- OGA (O-GlcNAcase)
- BCAR3 (BCAR3 adaptor protein, NSP family member)
- RNF145 (ring finger protein 145)
- NPM1 (nucleophosmin 1)
- HIVEP2 (HIVEP zinc finger 2)
- PPFIBP1 (PPFIB scaffold protein 1)
- ADAM17 (ADAM metallopeptidase domain 17)
- ANKRD36 (ankyrin repeat domain 36)
- SUCO (SUN domain containing ossification factor)
- SDK1 (sidekick cell adhesion molecule 1)
- TNPO1 (transportin 1)
- HELZ (helicase with zinc finger)
- DHX15 (DEAH-box helicase 15)
- CUL3 (cullin 3)
- ADARB1 (adenosine deaminase RNA specific B1)
- TNFRSF19 (TNF receptor superfamily member 19)
- BRWD3 (bromodomain and WD repeat domain containing 3)
- CNOT1 (CCR4-NOT transcription complex subunit 1)
- MALT1 (MALT1 paracaspase)
- TXNRD1 (thioredoxin reductase 1)
- SNRNP200 (small nuclear ribonucleoprotein U5 subunit 200)
- CLTC (clathrin heavy chain)
- UBQLN1 (ubiquilin 1)
- GPC6 (glypican 6)
- HSPA8 (heat shock protein family A (Hsp70) member 8)
- NHSL1 (NHS like 1)
- SRGAP1 (SLIT-ROBO Rho GTPase activating protein 1)
- SP3 (Sp3 transcription factor)
- TBC1D8 (TBC1 domain family member 8)
- OGT (O-linked N-acetylglucosamine (GlcNAc) transferase)
- MTR (5-methyltetrahydrofolate-homocysteine methyltransferase)
- FAM13A (family with sequence similarity 13 member A)
- ECT2 (epithelial cell transforming 2)
- ZFC3H1 (zinc finger C3H1-type containing)
- H1-4 (H1.4 linker histone, cluster member)
- ITPRID2 (ITPR interacting domain containing 2)
- ENAH (ENAH actin regulator)
- ADAM9 (ADAM metallopeptidase domain 9)
- BDNF (brain derived neurotrophic factor)

Decreased expression (100):
GAPDH FN1 VIM CD55 TMSB10 HSP90B1 TPT1 CYP1B1 RPLP1 PTMA FTL HSPA5 RPS27A S100A6 RPL12 RPS6 RPL23 RPS24 ZC3HAV1 EEF2 RPS8 RPL31 S100A10 UBC MT2A
RPS23 RPLP0 ACTG1 RPS4X RPL19 RPL36A PITPNC1 RPS19 RPL37A RPL35A NUCKS1 RPL26 RPS12 NAP1L1 PABPC1 B2M SCD GNAS EIF1 RACK1 NDRG1 RPS3 SRGN RPL7A RPL34
RPS27 PLEKHA5 STC1 RPS25 RPS16 RPLP2 EIF4A1 RPL9 CANX RPS14 RPS13 VDAC1 HLA-B RPL36 SOX4 TM4SF1 PDIA3 HLA-A PKM RPS29 LDHA WSB1 ASTN2 SERPINE2 RPL38
RPL37 SLC25A5 LOC112694756 TPI1 MAP7 MAML3 RPS21 TFPI2 PDE3A RPS5 RPL35 CUX1 GPRC5A SMYD3 FNDC3A RPL5 TIMP1 RPL32 RPL28 P4HB ENO1 CALR CALM1 TGFBI PCBP2
